# LJP006 HME1 24H-BI-2536-0.37

Organism: Homo sapiens
Source: Enrichr library LINCS L1000 Chem Pert
Set type: genes differentially expressed after treatment with a drug or compound
Resource: https://clue.io/

Up-regulated or higher (92):
MEIS2, DRAP1, CSRP2, PRAME, HK2, ATF3, NEDD4L, CADM1, ISG15, CACNA2D2, CREG1, CLU, CD9, ZNF217, DAG1, EZR, KDM3A, NDNF, GMPR, RTN3, H2AC6, FGFR3, PSAT1, ISYNA1, RBP1,
DNAJC6, ALDOC, VLDLR, PAPSS1, PLS1, MOXD1, SPON1, LRPAP1, ABCC5, H1-2, CLDN10, THOC2, STC1, HERC5, MX1, CTH, PCCB, IFI44L, OSBPL3, VNN1, FCGR2B, IFI6, RRAGD, PTGDS, NELL2,
WWC1, RAMP1, BNIP3, TFAP2A, C4BPA, BNIP3L, DHRS2, PEG10, PODXL, STXBP1, ATP2B1, COL13A1, SERPINA5, IFIT1, TBC1D8, FOLR1, ZSCAN18, ITPRID2, KIF2C, TOB1, GPM6B, VAT1, ASMTL, ID1, JPT1,
HS2ST1, KPNA6, FAM117A, EEF1A2, SLC25A4, TXNRD1, H2BC21, SST, ZFP36, SUSD4, SQSTM1, MAN1A1, ETNPPL, IFI27, GSTM3, CXADR, CRISPLD2

Down-regulated or lower (102):
- ACSL1 (acyl-CoA synthetase long chain family member 1)
- ADGRG1 (adhesion G protein-coupled receptor G1)
- ALDH1A1 (aldehyde dehydrogenase 1 family member A1)
- AMACR (alpha-methylacyl-CoA racemase)
- ANP32B (acidic nuclear phosphoprotein 32 family member B)
- ANXA1 (annexin A1)
- AREG (amphiregulin)
- ARHGDIB (Rho GDP dissociation inhibitor beta)
- C1QB (complement C1q B chain)
- CALD1 (caldesmon 1)
- CBR3 (carbonyl reductase 3)
- CCND2 (cyclin D2)
- CCNE2 (cyclin E2)
- CD200 (CD200 molecule)
- CDH3 (cadherin 3)
- CEACAM5 (CEA cell adhesion molecule 5)
- CEACAM6 (CEA cell adhesion molecule 6)
- COL1A1 (collagen type I alpha 1 chain)
- COL1A2 (collagen type I alpha 2 chain)
- COL3A1 (collagen type III alpha 1 chain)
- COL4A1 (collagen type IV alpha 1 chain)
- COL4A2 (collagen type IV alpha 2 chain)
- COL5A2 (collagen type V alpha 2 chain)
- CP (ceruloplasmin)
- CRYBG1 (crystallin beta-gamma domain containing 1)
- CSTA (cystatin A)
- CTSG (cathepsin G)
- CXCL9 (C-X-C motif chemokine ligand 9)
- DPYSL3 (dihydropyrimidinase like 3)
- EFS (embryonal Fyn-associated substrate)
- ELOVL6 (ELOVL fatty acid elongase 6)
- EML3 (EMAP like 3)
- ENPEP (glutamyl aminopeptidase)
- ERAP2 (endoplasmic reticulum aminopeptidase 2)
- EREG (epiregulin)
- ETS2 (ETS proto-oncogene 2, transcription factor)
- FMO3 (flavin containing dimethylaniline monoxygenase 3)
- GBP1 (guanylate binding protein 1)
- GINS1 (GINS complex subunit 1)
- GLUL (glutamate-ammonia ligase)
- HMGA2 (high mobility group AT-hook 2)
- HMGCS1 (3-hydroxy-3-methylglutaryl-CoA synthase 1)
- HMGCS2 (3-hydroxy-3-methylglutaryl-CoA synthase 2)
- HOXB2 (homeobox B2)
- HSPB1 (heat shock protein family B (small) member 1)
- IFITM3 (interferon induced transmembrane protein 3)
- IGFBP2 (insulin like growth factor binding protein 2)
- IGFBP7 (insulin like growth factor binding protein 7)
- IL1B (interleukin 1 beta)
- INHBA (inhibin subunit beta A)
- ITGA5 (integrin subunit alpha 5)
- JADE2 (jade family PHD finger 2)
- KRT18 (keratin 18)
- LMNB1 (lamin B1)
- LOXL1 (lysyl oxidase like 1)
- LRRC41 (leucine rich repeat containing 41)
- MAFB (MAF bZIP transcription factor B)
- MICALL1 (MICAL like 1)
- MLLT11 (MLLT11 transcription factor 7 cofactor)
- MMP9 (matrix metallopeptidase 9)
- MPO (myeloperoxidase)
- NNT (nicotinamide nucleotide transhydrogenase)
- NREP (neuronal regeneration related protein)
- NXT1 (nuclear transport factor 2 like export factor 1)
- PCNA (proliferating cell nuclear antigen)
- PCOLCE (procollagen C-endopeptidase enhancer)
- PDIA3 (protein disulfide isomerase family A member 3)
- PIP (prolactin induced protein)
- PLAAT4 (phospholipase A and acyltransferase 4)
- PLSCR3 (phospholipid scramblase 3)
- POSTN (periostin)
- PRSS23 (serine protease 23)
- PSMB8 (proteasome 20S subunit beta 8)
- PSMB9 (proteasome 20S subunit beta 9)
- RAD23B (RAD23 nucleotide excision repair protein B)
- RFTN1 (raftlin, lipid raft linker 1)
- RIN2 (Ras and Rab interactor 2)
- RNASE2 (ribonuclease A family member 2)
- S100P (S100 calcium binding protein P)
- SCGB1D2 (secretoglobin family 1D member 2)
- SCGB2A2 (secretoglobin family 2A member 2)
- SERPINB2 (serpin family B member 2)
- SERPINB5 (serpin family B member 5)
- SLC2A10 (solute carrier family 2 member 10)
- SLC38A1 (solute carrier family 38 member 1)
- SORBS3 (sorbin and SH3 domain containing 3)
- SOX11 (SRY-box transcription factor 11)
- SPARC (secreted protein acidic and cysteine rich)
- SPOCK1 (SPARC (osteonectin), cwcv and kazal like domains proteoglycan 1)
- TARP (TCR gamma alternate reading frame protein)
- TF (transferrin)
- TFAP2B (transcription factor AP-2 beta)
- TGFB1I1 (transforming growth factor beta 1 induced transcript 1)
- TIMP1 (TIMP metallopeptidase inhibitor 1)
- TNS3 (tensin 3)
- TRIP6 (thyroid hormone receptor interactor 6)
- TUBB (tubulin beta class I)
- USP34 (ubiquitin specific peptidase 34)
- VCAN (versican)
- XBP1 (X-box binding protein 1)
- ZBTB16 (zinc finger and BTB domain containing 16)
- ZBTB38 (zinc finger and BTB domain containing 38)
